# CRCGN016_MCF10A.WT.HP_24H:G23

Organism: Homo sapiens
Source: Harmonizome dataset Carcinogenome Chemical Perturbation Carcinogenicity Signatures
Set type: small molecule perturbation
Association: gene-small molecule perturbation associations by differential expression of gene following small molecule perturbation
Measurement: gene expression by L1000 assay

2,6-dimethylaniline 32.74 um perturbation at 24 h in MCF10A.WT.HP (Carcinogenome)

Increased expression (49):
C2CD2 KIF5C SH3BP5 GPER1 DHDDS TSPYL5 CNPY3 CAPN1 MCCC1 LEP SEMA3G CACNB4 KLHDC8A NYNRIN LAIR2 STMN2 DHRS2 SFTPD AGR2 MAP3K10 MELK DDX51 TIMP2 E2F2 SH3TC1
SLC9A1 ONECUT2 FXYD3 RSPH10B2 CCDC57 TBX19 TCHH PIGO PLEKHA4 KLK15 CCDC85C CCN5 TLCD3A EHMT1 NAT10 BARX2 ACAA1 CNPPD1 PRRG2 LIPE CADM1 TARBP1 TSPAN14 IFNB1

Decreased expression (30):
PPP2R5E, STUB1, PCNA, HMG20B, PUF60, CANT1, MAP4K4, S100A8, RHOT2, ACOT9, VDAC1, CRNKL1, SNRPB, ITPA, MRPL30, GSK3B, CARM1, TSR3, GDF15, MSL1, STXBP2, ADAMTS5, DDRGK1, NSFL1C, UAP1,
PLAG1, ZNF133, ANKMY2, FKBP14, FHOD1
